Organism: Homo sapiens
Source: Enrichr library LINCS L1000 Chem Pert
Set type: genes differentially expressed after treatment with a drug or compound
Resource: https://clue.io/

Up-regulated or higher (144):
ABLIM1, ADAMTS1, ADARB1, ADCY9, ADGRG1, AHNAK, ALDH3B1, ANXA4, ARL6IP5, ASS1, ATF3, ATP2B4, BCL3, BNIP3L, CAST, CAT, CCDC92, CCNG2, CD59, CDKN1C, CLU, COBL, COL1A1, COL4A1, CRIP1,
CRYAB, CTTN, CXCR4, CYFIP2, CYP4B1, DAB2, DDX17, DNAJB2, DSP, DUSP1, EFNA1, EPPK1, ERBB2, FARP1, FGFR4, FILIP1L, FLRT3, FOLR1, FOSL2, FOXO4, FSTL1, FXYD3, GADD45B, GDPD5, GLS,
GLUL, GNS, HGSNAT, HLA-DQA1, HLA-E, HLA-F, HMGCR, HMOX1, HOXA5, HSPB8, IL32, JUN, JUP, KCNJ16, KLK5, KRT14, KRT17, KRT7, KRT8, LAMA3, LBH, LOX, LY75, MAF, MAP7,
MAPKAPK2, MARCKSL1, MFAP5, MINDY1, MVP, MYO6, NCK1, NDRG1, NFIL3, NINJ1, NREP, NUPR1, OPN3, OPTN, OXTR, P3H2, PDCD4, PDGFD, PDZK1IP1, PHYH, PIK3IP1, PLAAT3, PSMB8, PTPRK, PVALB,
PXDN, RAB11FIP1, RAB32, RAB9A, RASSF2, RETREG1, S100A10, SCARB1, SERPINB5, SERPINE1, SFXN3, SGK1, SH3GLB1, SIK1, SKAP2, SMPDL3A, SOD2, SOX4, SPATA20, SPINK2, SPINT2, SPON2, ST6GALNAC2, STAT5B, STXBP2,
SULT1A1, SULT1A2, SYNE2, SYNGR3, TAGLN2, TAP1, TAX1BP3, TFPI, TLE2, TRAM2, TRIM29, TTC39A, VAMP8, VAT1, VGLL4, YPEL5, ZFP36, ZNF185, ZYX

Down-regulated or lower (160):
ADAM28 ADH5 AGR2 ARL4C ATAD2 AURKA AURKB BIRC5 BRCA1 BUB1B C5 CCNA2 CCND1 CDC20 CDC25A CDC45 CDC6 CDH3 CDK1 CDK2 CDKN2A CDT1 CEACAM1 CEP15 CHAF1A
CHEK1 CHEK2 CHI3L1 CKS1B COL13A1 CRYM CTNNAL1 CXCL8 CYTL1 DDX10 DEFA4 DHRS2 DKK1 DPT DSCC1 DTL DUSP4 DUSP6 EMP1 ENC1 EPHA2 ESR1 ETV1 ETV4 ETV5
EXO1 FAM3C FEN1 FLRT2 FOSL1 GCLC GDF15 GINS1 GINS2 GRIA2 GSAP HELLS HJURP HMBS HMGA1 HP ID1 IER3 IGF2BP3 ISL1 KIF14 KIF18B KIF4A LDB2 LIG1
LRIG1 LTF MAD2L1 MBP MCM10 MCM2 MCM3 MCM4 MCM5 MCM6 MCM7 MDK MEIS2 MIS18A MLPH MOXD1 MRTO4 MUC5B MYBL2 NCAPD3 NCAPG NDP NOC3L NPY NR0B1
NT5E NTRK2 NTS OLFM1 OLFML3 PCSK1 PDE4B PDSS1 PHGDH PHLDA1 PHLDA2 PKIA PLP1 PMAIP1 POLE2 PRIM1 PRKDC PSAT1 PSRC1 PTPN12 RAD51AP1 RAP1GAP RCAN2 RFC2 RFC3
RFC4 RGS1 RGS2 RPA2 RPIA RRM2 RRP15 SCG5 SLC1A5 SLC20A1 SLC7A8 SOX9 SPC25 SPRED2 SPRY1 SPRY2 SPRY4 SRPX ST3GAL5 STEAP1 STX1A SYT1 TFPI2 TIPIN TMEM158
TMEM97 TRIB3 TRIP13 TSPAN5 TSPAN8 TYMS UBE2C VRK1 YKT6 ZWINT

Gene set: LJP005 A549 24H-trametinib-0.37
